Organism: Homo sapiens
Source: Enrichr library LINCS L1000 Chem Pert Consensus Sigs
Set type: genes differentially expressed after treatment with a drug or compound
Resource: https://maayanlab.cloud/sigcom-lincs/#/Download

Up-regulated or higher (241):
PLIN2 OXA1L CLU MPZL1 LRRN3 NME4 TRIOBP ADH5 NQO1 KRT8 TCTA WFDC2 SULT1A1 LEPROTL1 FEZ2 KAT8 ANXA1 APOB HOXB6 DEFB1 RELN CXCR4 KRT18 PLEKHF2 F2R
MFAP5 ADIRF CXCL14 DHRS7 SNRNP25 UCP2 PCOLCE PKIA PDE4B LPAR1 CKS1B ACLY MEOX2 CSTA CYP4B1 EBP BAMBI GRN ALDH5A1 CCL19 SPP1 S100A14 MAL HOXC6 MME
TSC22D1 UGT2B28 ATM PPFIBP2 GIMAP6 ALDH1A1 IGF2BP3 VPREB3 CDKN2C VPS28 DAB2 LIPA TM4SF1 IGFBP6 STC2 PDCD4 FABP4 ECI1 LGALS2 MATN2 COX7B CXADR CARHSP1 ALDOC GPER1
LTF WT1 FMO5 ACAT2 CD96 HNMT ANXA2 NES GLRX LDLR CTSG SASH1 HLA-DPB1 TF BANK1 MRPS16 MSMO1 PEG3 MAB21L1 DOK5 CST3 NID1 CAVIN2 OIP5 GALNT6
CRABP2 FN1 GABRE PCK2 SERPINA5 NDUFB7 TRIB3 XBP1 SLC7A7 DDB2 SLC16A5 PBK DAXX HPGD MDK LYPLA1 PHGDH CFD TCEAL9 HBB HOXB2 SEMA5A EEF1A2 ZBTB18 ZNF217
HOXB7 RAD51AP1 PKIG RTN2 FABP7 SPARC CD9 COMT DLK1 MYBPC1 IDH1 NCK1 NR2F1 FABP1 CD36 TIMP3 DAZAP2 OGG1 PYROXD1 ATRAID MAP2K6 TGFBR2 CX3CR1 ID3 ETFB
CETN2 ZNF395 VRK3 NIPSNAP1 APOH NREP SIRT5 RNASEH2A SERPINA1 LY96 ECM1 TMEM204 PTN QPRT PDLIM1 SELENOP PLIN3 PDGFD OAT PRDX2 TCL1A RHOBTB1 PXMP2 COL5A2 AKAP12
ADH1B TMT1A VWF RPS27L LYZ STMN2 CDH5 GATA3 RNASET2 OXTR GSTP1 DKK1 DCN SERPINB6 DPYD GIMAP4 ADGRG2 GPC3 COLEC12 DCK JCHAIN PLEKHJ1 IKBKB PLAC8 GDF15
ECH1 NSDHL AKR1B1 SLC67A1 PSAT1 RNASE1 LIMCH1 GPNMB DERA NUPR1 OLFML3 ATP6AP1 LCK ADIPOQ FAM13A MGST3 TNNT1 TFPI PAPSS2 LY86 PECR SLC7A11 ANG CCNG2 LOX
CDH2 FZD2 LMO2 CRABP1 ALB APOA1 TLR4 MAB21L2 ACTA2 MAFB TMSB15A TRAM1 IGFBP2 PYCARD CD52 ALOX5

Down-regulated or lower (246):
ABCF1, ACSL1, ACTN1, ADIPOR1, ANGPTL4, ANKRD11, ARL8B, ARPP19, ATP13A3, ATP1B3, BASP1, BCL2A1, BCL3, BMP2, BRD4, CA12, CA8, CCDC47, CCL4, CCND2, CD200, CD44, CDK17, CDK5R1, CEMIP2,
CFLAR, CHST11, COL6A2, CORO1A, CPM, CRISPLD2, CSGALNACT1, CTPS1, CTSO, CUX1, CXCL1, CXCL3, CXCL8, DAPK1, DDX10, DDX21, DDX24, DIRAS3, DLX5, DNAJA1, DUSP2, DUSP4, DUSP5, DUSP6, DVL1,
EDEM1, EGR1, EGR3, EIF3B, EIF5A, EIF5B, ENC1, ENPP4, F3, FAM120A, FEM1B, FNDC3B, FOSB, GADD45B, GALNT1, GATA6, GATAD2A, GCLC, GEM, GFPT2, GNAL, GNPTAB, GOLIM4, GPM6B, GPR88,
GRB14, GSAP, GSPT1, GTPBP1, GUCY1A1, HERC6, HES1, HIPK1, HK2, HLA-A, HSPA5, HSPH1, ICMT, IER3, IER5, IFI6, IFNG, IGF2R, IGFBP5, IGHMBP2, IL6, INHBA, IPO13, JUN, JUNB,
KDM6B, KDM7A, KLF5, KLF9, KPNA2, LAMB1, LIF, LYN, MAMLD1, MAP2K3, MAP3K5, MAP7, MAP7D1, MAP9, MAPKAPK2, MCTP2, MED13, MFHAS1, MICAL2, MKNK2, MLLT3, MLPH, MMP9, MN1, MPRIP,
MSMB, MT1M, MYC, NAA15, NAMPT, NBPF10, NCDN, NEO1, NFKB1, NFKBIA, NFKBIE, NOC3L, NOL6, NOTCH1, NOTCH2, NPTX2, NR4A1, NR4A2, NSMF, NUP58, NXF1, PAK1, PALLD, PARP12, PCNA,
PDGFA, PDZD8, PELI1, PER1, PER2, PHACTR2, PHLDA2, PLAUR, PLK2, PLOD2, PLXNC1, PPFIA1, PPP2R5E, PPRC1, PSD3, PSME4, PTPN6, PTPRN2, PUM3, PUS7, RAB11FIP1, RAB14, RANBP2, RAPGEF2, RELB,
RGS1, RGS10, RGS2, RHOB, RLF, RORA, RPIA, RRAGD, RRBP1, RUNX3, RYBP, SAT1, SDC4, SF1, SFPQ, SHB, SIAH2, SIK1, SIK3, SLC19A2, SLC26A2, SLC2A3, SLC35D1, SLC39A14, SLC7A5,
SLPI, SMARCA5, SMTN, SMURF2, SOD2, SPAG1, SPEN, SQSTM1, STC1, SUCO, SUSD6, SVIL, TAP1, TAPBP, TDO2, TENT5C, TESC, TGFA, TIMM9, TLK2, TM9SF3, TMEM158, TNF, TNFAIP3, TNFAIP6,
TNIP1, TRIM33, TRRAP, TSPAN5, TSPYL5, UAP1, UBE2S, UBE3C, UPF1, USP12, VCP, WNT5B, WWC1, WWC3, XK, ZBTB10, ZBTB38, ZC3H12A, ZFP36, ZSCAN18, ZZEF1

Set: PF-06465469
